Gene list: CRCGN015_HEPG2_48H:H12
Species: Homo sapiens
Database: Harmonizome dataset Carcinogenome Chemical Perturbation Carcinogenicity Signatures
Description: maleic hydrazide 11.03 um perturbation at 48 h in HEPG2 (Carcinogenome)
Set type: small molecule perturbation
Association: gene-small molecule perturbation associations by differential expression of gene following small molecule perturbation
Measurement: gene expression by L1000 assay

Increased expression (5):
GATA3, TNIP1, CCDC92, HYOU1, GRWD1

Decreased expression (6):
MT1X, S100P, CCNB1, PCCB, TM9SF3, XPO7
